Organism: Homo sapiens
Source: Harmonizome dataset LINCS L1000 CMAP Signatures of Differentially Expressed Genes for Small Molecules
Set type: small molecule perturbation
Association: gene-small molecule associations by differential expression of gene following small molecule perturbation
Measurement: gene expression by L1000 assay

Increased expression (36):
- 1060P11.3
- AKR1C2 (aldo-keto reductase family 1 member C2)
- AKR1C3 (aldo-keto reductase family 1 member C3)
- BTG1 (BTG anti-proliferation factor 1)
- CD24 (CD24 molecule)
- CLCA4 (chloride channel accessory 4)
- CRABP2 (cellular retinoic acid binding protein 2)
- CYB5A (cytochrome b5 type A)
- DDIT4 (DNA damage inducible transcript 4)
- DHCR7 (7-dehydrocholesterol reductase)
- DUSP4 (dual specificity phosphatase 4)
- EPS8 (EGFR pathway substrate 8, signaling adaptor)
- FDFT1 (farnesyl-diphosphate farnesyltransferase 1)
- FHL1 (four and a half LIM domains 1)
- HMGCS1 (3-hydroxy-3-methylglutaryl-CoA synthase 1)
- HNMT (histamine N-methyltransferase)
- IFT57 (intraflagellar transport 57)
- INSIG1 (insulin induced gene 1)
- KLF4 (KLF transcription factor 4)
- LDLR (low density lipoprotein receptor)
- MEF2C (myocyte enhancer factor 2C)
- MSMO1 (methylsterol monooxygenase 1)
- MTSS1 (MTSS I-BAR domain containing 1)
- MYOF (myoferlin)
- RHOB (ras homolog family member B)
- SCD (stearoyl-CoA desaturase)
- SCGB1D2 (secretoglobin family 1D member 2)
- SCGB2A1 (secretoglobin family 2A member 1)
- SERPINE2 (serpin family E member 2)
- SLC2A6 (solute carrier family 2 member 6)
- SPON1 (spondin 1)
- SQLE (squalene epoxidase)
- TFF3 (trefoil factor 3)
- TPSAB1 (tryptase alpha/beta 1)
- TPSB2 (tryptase beta 2)
- TRIB3 (tribbles pseudokinase 3)

Decreased expression (8):
CTSC CXCL8 DKK1 PDGFA RARRES1 RGS4 SCG5 SRSF6

Gene list: BRD-K93215584_-666_MCF7_6.0_h_10.0_um
